Set: EMX2 DEFICIENCY MOUSE GSE10216 CREEDSID GENE 634
Species: Mus musculus
Database: Enrichr library TF Perturbations Followed by Expression
Study: GSE10216
Set type: genes differentially expressed after knockdown, knockout, mutation or overexpression of the named gene
Resource: http://www.ncbi.nlm.nih.gov/geo/

Up-regulated or higher (296):
Cnep1r1, Prom1, Krtcap2, Lamp1, Rps14, Col1a2, Dnajc7, Tle3, Gabarap, Degs1, Cox19, Dad1, Ugdh, Rpl28, Zcchc3, Ifitm2, Cul4b, Arpc2, Atp6v1f, Lgals1, Unc5c, Fhip2b, Sox11, Pkd2, Atp6v0c,
Snx3, Tcf7l1, Pmp22, Pfdn6, Nisch, Foxc1, Tmem255a, Loxl2, Tax1bp3, Fus, Aplp1, Cdk2ap1, Dmac1, Plp2, Swi5, Ddx3x, Ndufb3, Fn1, Smim15, Hspa5, Phf5a, Stox2, Tjp1, Ankrd50, Bpnt2,
Abcg2, Mc2r, Nme2, Lrrn4, Map3k4, Bmp4, Ppp2ca, Tmx1, Vcp, Larp4b, Tm4sf5, Tbx18, Gclc, Epha7, Hexa, Plod2, Igfbp4, Bend4, Bmper, Hmgb1, Amph, Arpc5, Nrk, Aldh1a2, Tcf21,
Bambi, Ezr, Natd1, Tmem18, Shisa3, Mest, Twist1, Nrp1, Tes, Smad1, Tenm3, Spcs3, Scarb2, Zswim6, Prxl2a, Rap2c, Septin7, Bend3, Arg1, Mmp2, Fbn2, Chsy1, Fam168b, Bcap31, Fhl1,
Dusp6, Atf1, Hmgb3, F2r, Ifitm1, Myl7, Tmtc2, Cd81, Cachd1, Hoxa9, Dcp2, Tmem230, Cald1, P3h4, Loricrin, Laptm4b, Nrip1, Pank3, Hnrnph2, Mid1, Pdgfrb, Snai2, Tab2, Gpx8, Rplp1,
Dap, Tmem128, Id3, Ube2l3, Hoxa5, Smad6, Tmem165, Ints6, Elob, Srsf5, Tdg, Pbdc1, Cav1, Picalm, Rab14, Polr2m, Hoxd9, Serping1, Yaf2, Lratd2, Myrf, Csnk1a1, Fstl1, Bnc1, Serpinh1,
Nrep, St8sia2, Cblb, Igf2bp2, Igfbp5, Pkdcc, Fzd2, Eef1g, Gjc1, P4hb, Taf13, Cttnbp2nl, Tmem126a, Slc38a4, Gja1, Slc4a7, H1f0, Irs1, Clptm1l, Poglut1, Foxp1, Rrs1, Ndufv3, Adgrl2, B4galt6,
Bnip3, Ankrd13a, Xbp1, Lrrc1, Trim28, Upk3b, Tuba1a, Tceal8, Rasl11b, Cyp26b1, Jarid2, Pcsk5, Bex4, Lamp2, Ubp1, Gxylt1, Lxn, B3glct, Cnpy4, Dnajc9, Pcbp1, Itm2a, Marcks, Gli3, Manea,
H2bc13, Rpl23a, Sqle, Farp1, Limd2, Tecr, Tnni1, Nucleolin, Hmgn3, Kbtbd2, Tmem50a, Xist, Cdh11, Meis2, Fat1, Postn, Fen1, Ptn, Rhou, Capza1, Prickle2, Tmem88, Asb4, Cstf2t, Rpl18a,
Fam111a, Adamts20, Atp7a, Gas1, Tead1, Rps11, Zmiz1, Rdx, Hycc1, Manf, Tmem98, Vim, Ckap4, Gata6, Tmsb4x, Efemp1, Smdt1, Elovl5, Pdzrn3, Mki67, Myadm, Rab9, Rps26, Zdhhc2, Pde3b,
Rbms3, Tmed9, Id2, Rpl10, Phldb2, Ptgr3, MT2A, Hspd1, Dynll1, Nt5c, Hoxd8, Isoc1, Plpp3, Cnn2, Bex3, Ppic, Upf3b, Col3a1, Eef2, Rpl19, Efhd2, Rpl8, Frmd4a, Rnf145, Cdkn1c,
H3c2, Ackr3, Foxp2, Ppm1g, Gltp, Wdr11, Robo2, Dact1, Clic1, Ptprd, Bach1, Agpat4, Tcp1, Pdia6, Calr, Atp6ap1, Gsta4, Nr2f2, Nr2f1, Aplnr, Rpl39

Down-regulated or lower (230):
Sod1, Srp19, Cdc20, Lsm3, Cbln1, Mdh1, Igf1, Ect2, Nedd4, Wnt4, Atp5if1, Tomm20, Pgam1, Aldh1a1, Ddx3y, Grhpr, Pcolce, Ndufb9, Gpx4, Atp5f1e, Ptgr1, Psmb3, Psenen, Morf4l2, Ctsh,
Rps25, Acat1, Kctd14, Cep43, Uqcr11, Mrpl12, Pla2g4a, Shroom3, Rnh1, Cycs, Snrpd2, Pebp1, Rpl38, Mex3c, Nsmce1, Rnf128, Srp14, Ubqln2, Flnb, Btg1, Hirip3, Tsc22d1, Chtf8, Hsd17b10, Cox6c,
Adh5, Ndufa5, Aimp1, Sema3c, Cpe, Psmd6, Ppp1ca, Romo1, Phlda1, Dock11, Snrnp27, Smc1a, Eif3i, Cct6a, Rxrb, Stmn1, Polr2l, Cox5a, Snrpe, Chchd10, Birc2, Itga8, Ncapg, Grpel1, Tmem263,
Pbk, Psmb4, Cct5, Rpl17, Pbx3, Cox7a2l, Col4a1, Chrac1, Dhx15, Uqcc5, Casp6, Ndufc2, Fdx1, Nr5a1, Cxxc5, Rpl4, Atp5f1a, Fkbp9, Psma7, Tmtc4, Mff, Rpl11, Tmem178, Luc7l3, Mettl9,
Igfbp3, Rpl13a, Nudcd2, Spsb4, Rps27l, Glrx5, Ube2e1, Psma2, Dnaja1, Lsp1, Sulf1, Jund, Polr1c, Mad2l1, Atp5mk, Cry1, Ubl3, Ndufv2, Fkbp3, G3bp2, Polr2g, Ndufc1, Hint1, ADH1A, Tshz1,
Uqcrc1, Ubxn1, Ccne1, Sec61g, Wdr3, Map1lc3a, Ccdc90b, Kif26a, Wt1, Tle1, Sdhb, Lgr4, Gkap1, Plagl1, Saraf, Prkd1, Uqcrc2, Atp5f1b, Casp8ap2, Slirp, Hey1, Ptges3, Kif22, Cct4, Snrnp25,
Rps24, Dpy30, H2az1, Rps27a, Uqcrh, Lamtor1, Chmp4b, Kdm3a, Cyc1, Ndufb4, Galk1, Cetn2, Atp5f1d, Stt3b, Dek, Chchd4, Suclg1, Eef1b2, Cdc42ep3, Psmc3, Rplp2, Ampd2, Krt18, Vdac3, Ndufs6,
Klhl13, St6gal1, Cse1l, Nae1, Cox7a2, Smim13, Smarca1, Ndufv1, Cat, Snord104, Gcsh, Atp5f1c, Tubb2b, Dstn, Ldhb, Slc25a39, Pls3, Coxfa4, Naca, Tbca, Macroh2a1, Bloc1s5, Krt8, Nuf2, Actr6,
Sirt3, Hadh, Micos10, Lpl, Siva1, Hnrnpa3, Rpl22, Sbk1, Tpi1, Pkig, Mdk, Mdh2, Mrpl22, Sarnp, Tns3, Rbp1, C1qtnf12, Atp5pb, Bex1, Selenbp1, Bag1, Akr1a1, Phb1, Rpl7, Idh1,
Slc12a2, Rps21, Amhr2, Ddx39a, Cacybp
